# MYOM3

Organism: Homo sapiens
Source: Harmonizome dataset LINCS L1000 CMAP CRISPR Knockout Consensus Signatures
Set type: gene perturbation
Association: gene-gene associations by differential expression of gene A following perturbation of gene B
Measurement: gene expression by L1000 assay

myomesin 3.  (NCBI Entrez Gene Database, 127294)

Increased expression (248):
SSBP2, CDCA4, CHI3L1, RNASE1, CXCL10, FST, SRC, LYZ, AKR1C3, CXCL9, VEGFA, TIMM22, CDC20, S100A9, PDGFC, CYP1B1, IPO13, HMGB2, EMP3, TPSAB1, NTS, LDOC1, WT1, FTH1, CTSH,
SKIC2, IGFBP1, ACSL4, PTK2B, IDO1, TRIB2, CP, CTNND1, PLEKHF2, ANXA4, FCGR2B, NUSAP1, CPB1, AMIGO2, AKR1C1, TGFBI, SCGB1D2, DSE, TMEM14B, PRKAR2B, DDX39A, SERPINE2, CA12, ANPEP, CTSD,
MEIS2, PIR, IL7R, MPC2, HNMT, RPS4Y1, SNAI2, AHR, BASP1, DNAJA3, LGALS3, CTSZ, ENC1, EML3, FXYD2, PLPP3, FLRT3, APOC1, PGRMC2, SULT1C2, ALOX5, NAV3, TMEM176B, WTAP, PLCB3,
EHD2, ITGB3BP, TGFB1, SAMSN1, EIF1AY, MCUB, S100A4, CKS2, MRPS15, DBF4, MMP9, PPP1R3C, CXCL11, NMU, H2AC25, NPM3, CPM, P3H2, PRKCI, SLC3A1, CLEC7A, NQO1, RAP2B, ARHGAP22, AKR1C2,
TMSB15A, LPAR6, SGMS1, CYP51A1, HTRA1, AHNAK2, PERP, CLEC10A, TCTA, SCGB2A1, TLK2, CXCL14, CITED2, SPON2, EXT1, MEST, BCL7B, TES, LRP8, CD69, PLAAT4, HOXB2, GJA1, TM4SF4, RNF19B,
S100A8, EFEMP1, PID1, TYMP, DEGS1, EPHB6, C1orf174, PSPH, PLOD2, LGALS2, CD52, IGSF6, CCL19, CA2, HCRT, ZFP36L1, IL7, MYBL1, ISYNA1, JAG1, VCAM1, THBS1, TMPO, SIX2, DAPK1,
TM9SF3, PLCXD1, NDP, TRAPPC6A, SST, RBM3, TMEM267, TXNDC9, CHAC1, SNCA, IGLL1, HDC, NSUN5P1, GPNMB, CD48, NVL, GOLT1B, COPE, PIK3CA, LSM4, CDKN3, IFNAR1, PDGFRA, CPS1, KAZN,
SKP2, CCDC92, NUDT11, HSD17B2, MATN2, MMP1, MED7, HOXC10, ADAMDEC1, ZCCHC10, FLRT2, HLA-DQB2, BTK, TXNIP, PECR, ALDH2, TMEM45A, GNAO1, PHLDA2, LGR4, ITGA4, INSIG1, FCER1G, TMEM165, GMPR,
KRT16, EEF1E1, UROD, SH3BGRL, ATP8B1, BMP4, REX1BD, APOBEC3G, NXT1, SNRPG, CRLF1, CLU, TNFRSF14, REXO2, SLC25A14, IL1R1, ALOX15B, TFAP2A, NDUFB7, TFR2, PF4, CAPZA2, NUPR1, MACROD1, MAN2C1,
TMEM176A, GSTO1, GUCY1B1, PAM16, ATP1B1, WSB1, RAD21, HBD, CD320, H1-2, SLC7A8, VAMP1, HMGCS1, TUBA4A, BTG1, SLC38A6, RRAS, MAGOH, KRAS, NIPSNAP2, CCL20, PLK2, RAPSN

Decreased expression (249):
GNAS, TFF1, PODXL, FABP4, ISG15, IFI27, ATP6V1D, FABP7, MAGEA3, GPM6B, ALCAM, SPARC, NRN1, CX3CL1, RCAN1, GPD1L, DNMT3A, ACTG2, FNBP1, TFF3, TNNC1, RRAGD, ZNF185, TNFAIP3, MSX1,
APOLD1, ASPN, NEBL, MAGEA12, CXCL12, CXCL8, KRT13, PNMA2, MX1, RET, MPO, MKNK2, COL9A3, GAPDH, SRPX, ABAT, IFI6, RASSF2, CD93, HSPH1, SCNN1A, CES1, JPT2, SP110, ANXA6,
TCIM, RRAS2, RELB, FOSL2, PRAME, FLT3, HSP90B1, DNAJC7, SLC12A2, DIAPH2, HSP90AA1, LDB3, EHD3, RFTN1, DHRS2, SLC2A5, ASCL1, AKAP12, SVIL, NFIB, SPARCL1, CEACAM6, CELF2, NLRP2, TJP2,
PROM1, IGF2BP2, WIF1, FGF13, TCN1, AGTPBP1, LAMA2, SORBS1, EIF2S3, SOBP, HBB, BRCA1, RBM34, S100A7, IRS2, SLC1A1, HOMER1, MYO5C, EDNRB, RARRES1, WIPI1, LCP1, LRRFIP1, LIPG, BMP7,
MTUS1, ISG20, U2AF1, ETS1, SFRP1, SPOCK2, PMAIP1, TNIP1, ASAP1, CFD, IGFBP4, LPP, PADI2, OAS3, PDE3B, CXCL1, ST3GAL5, SYNGR3, NCOA1, XPO7, AQP3, ABLIM1, NRCAM, LIMCH1, MYBPC1,
LRP4, EEF1A2, MXRA7, THBS4, IER3, CRK, FAR2, DLST, MAB21L2, TUBB2B, NIBAN1, PLCB1, ARL6IP5, RGS5, CCL14, PACSIN2, IGF1, ACTA1, MAP7, RAB11FIP1, CDKN1A, ECPAS, ATF3, CH25H, TARBP1,
BHLHE41, ALDH1A3, CLDN7, FHL1, TNS1, CEACAM5, GPRC5A, GYS1, MYH11, MAL, NR3C1, UBAP2, PEBP1, SEC14L1, STC1, PDLIM2, MYO1C, BAX, PAK1, HERC6, SNX7, TNNC2, POU4F1, CRISPLD2, SYNM,
DLD, CDH5, PIP5K1A, ECM1, DACH1, GPM6A, IFIT1, ADCY3, PDE4B, DST, KBTBD11, CHRDL1, CCDC47, HEY1, MAGEA1, MT1X, COBL, ZDHHC11, SAMHD1, HECA, ZYX, CDIPT, SEPTIN9, ANXA3, OSBPL11,
MALT1, CSRP3, GAB2, TRIM14, MARCKS, MSRB2, AKT3, WDR7, RBM47, ARHGEF6, DPYSL3, MYOZ2, OSTF1, ITM2C, LYST, NKG7, CACNB2, DES, SLC19A2, CASQ2, MYH10, ST3GAL6, TARP, TTN, EPPK1,
RIGI, PLA2G2A, PALLD, AKAP11, ACTA2, PUF60, MERTK, SSR3, LMCD1, RETREG1, XIC, GABARAPL1, CARHSP1, DONSON, KPNA4, DEPDC1B, GOLGB1, BABAM2, TTC39A, MAP4K4, KRT18, EGR3, PRKCH, MB

Link: https://ncbi.nlm.nih.gov/gene/127294
